Organism: Mus musculus
Source: Enrichr library RNAseq Automatic GEO Signatures Mouse
Set type: genes differentially expressed between conditions of a GEO RNA-seq study

Up-regulated or higher (250):
Apbb2, Snx12, Bmp3, Lars2, Scd1, Chd8, Tmem212, Zfp871, Rbfox2, Luzp2, Zfp106, Sbno1, Plxna2, Olfml1, Gpr26, Gm4034, Lonrf2, Kcnc2, Grin2b, Ighm, Tmtc2, Fgf9, Fry, Syt2, Dnajc6,
Anxa11, Slc6a11, Scn1a, Rassf2, Pcgf3, St8sia5, Itpr2, Etl4, Mapk10, AC139131.1, Gabrg3, Zfp618, Nomo1, Kcna2, Hal, Baz2a, Klhl28, Flrt2, Hivep2, Gm9938, Mgat5, Trpc5, Ank1, Cdh11, Pnma8c,
Slc38a1, Nrxn3, Heg1, Ssh1, Nucks1, Rps7-ps3, Elavl1, Prkca, Med1, Ddhd1, Lig4, Ash1l, Nlgn3, Il17re, Cilk1, Asap1, Adam23, Nova2, Rsf1, Nacc2, Ino80d, Atp8a1, Pcp4l1, Tstd2, Scube1,
Pik3r1, Ank3, Gm10241, Prkcb, Ifitm7, Zbtb39, Apc, Idi1, Cend1, Shank1, Pde6a, Scd2, Srgap3, Cds2, Dcc, Rc3h2, Usp31, Grip1, Myo10, GM15662, Abat, Nfia, Raver2, Ddx6, Srp54a,
Clic6, Lcor, Hipk2, Atp5me, Dip2b, Zfhx3, Rab21, Ppp2r5c, Dlg2, Snap25, St13, Rest, Adra1a, Oprd1, Tln2, Cntnap2, Tfcp2l1, Taok1, Calml4, Smarcc1, Entpd7, Ank2, Usf3, Cdc27, Gabrb1,
Lrrc17, Dpysl2, Gcnt4, Lrrc4c, Nrxn1, Dlgap2, Slc14a1, Rbm27, Tcf4, Akap6, Gria3, Adgrl3, Cadm4, Akap5, Slco3a1, Agfg1, Ppp2r2b, Strbp, Gfm1, Xylt1, Rc3h1, Ndnf, Crebbp, Dnah12, Prkaa2,
Spock1, Emc1, Bod1l, Senp8, Ypel2, Npffr1, Pbx1, Msi2, Kcnj16, Kif21a, Cd47, Tmf1, Gm10295, Cdr1, Sh3rf1, Satb1, Klkb1, Cacng2, Apba1, Ywhag, Ncam1, Plxna1, Rorb, Nwd2, Lnpep,
Drc5, Lifr, Rprd2, Map2, Rspo2, Lmtk2, Zeb2, Gm7389, Kcnma1, Sod2, Tbl1xr1, Wdfy3, Tmod2, Cdyl2, Wipf2, Nsd1, Hdac4, Dpysl3, Sox2, Dock4, Arhgef12, Gm12896, Igkc, Zkscan1, Aff3,
Rubcn, Ndufa3, Gnao1, Atp1a2, Nf1, Igf1r, Rcan2, Cbx5, Nav3, Il1rapl1, Foxp1, Rims4, Scn2a, Nmnat2, Scn2b, Mylk4, Hyls1, Kbtbd2, Dmxl2, Cep350, Shc3, Slc24a2, Atxn1, Nefh, Dync1li2,
Tex2, Slc1a2, Caln1, Dzank1, Cracd, Hmgcs1, Myct1, Bmpr2, Gm28437, Pclo, Gja1, St8sia1, Cdk14, Mcc, Helz, Enah, Slc17a8, Zfp369, Trps1, Gtf2a1, Nrsn1, Ppm1k, Ptprb, Apol7b, Hs3st4

Down-regulated or lower (250):
Npcd Mfap4 Gpr162 Matk Reep2 2610005L07Rik Csf2ra Map3k6 Dxo Tmem132a Lrrc45 Gpaa1 Lfng Hsd17b8 Itga8 Chrd Entr1 Anks3 Lingo3 Fam193b Celf3 Shc2 Gm8797 Gm20458 Bmp1
Hap1 Mrgbp Mospd3 Cox14 Irak1 Ccl2 Gm12671 Ltk Tmem145 Tspan18 Zfp57 Stx3 Igsf1 Hnrnpdl Dcaf15 GM17535 Rpl18 Gck Gm7336 Smpd4 H2ac19 Zgpat Id1 Igsf9 Atxn2l
Cox11 Tsr3 Thrsp Gm9843 Uba52rt Leng8 Ube2g2 Rasip1 B4galt1 Whr1 Ccn1 Eno3 Tsc22d3 Ucp2 Grip2 Clasrp Dohh Tedc2 Marcksl1 Trmt2a Tm2d2 Akap8l Rps14 Gm5814 Mydgf
Zfp598 Trir Nxf1 Tmem181b-ps Inafm1 Ubb-ps Phospho1 Shisa7 Mrps34 Timm44 Robo3 Robo4 Maff Rgl2 Amdhd2 Dalrd3 Slc9a5 Gm5898 Gmppa Gpsm1 Ncln Npr2 Ndor1 Rhob C1ql3
Srsf5 Klf15 Slc2a1 Smoc2 Rreb1 Lrfn4 Spns1 Col20a1 Bex1 Ccnl2 Gm8281 Scrt2 Tmem240 Zfp783 Trim35 Apold1 Dexi Gm5822 Sppl2b Mrpl4 Aagab Gm15039 Snrnp70 Klhdc8b Gm12918
Rnf187 Ccl27a Rhbdf1 Col16a1 Akap12 Antkmt Gm13394 Ybx2 Faim Dlk2 Obsl1 Runx2 Tnip2 GM10717 Spsb1 Tpt1-ps3 Atp6v0e Tspoap1 Srrt Atp6v0b Pgk1-rs7 Pcsk1n Inha Spag5 Sh3bgrl3
Dtx3 Porcn Nfkbia Acp6 Epha2 Rps2 Txnip Crocc Bloc1s4 Tbkbp1 Echdc2 Gm15042 Gm10359 Raver1 Srsf11 Efna3 Adamts10 Cd247 Ddrgk1 Slc29a1 Gm26571 Sh3gl1 Cited4 Mib2 Ppox
Luc7l3 Dpm1 Ccm2l Taf9 Frzb Lmtk3 Bex2 Inf2 Jmjd8 Cdk5rap3 Slc27a1 Ldb1 Coq8b Zfp692 Rbck1 Tpm3-rs7 Galns Foxm1 Atp5mf Erdr1x Ly6h Klhdc4 H2bc27 Ddr1 Hif3a
Rpl10-ps3 Rcc1l Ddx39b Clec2l Garem2 Sh2b1 Ccl7 Angptl4 Mbd6 Ryr1 Cacna1h Gm15807 Pxdc1 Btg3 Pabpn1 Sergef Fam43a Spaca6 Arrdc2 Metap1d Mcoln1 Srsf2 Dus3l Gnptg BC049715
Ddit4 Vwa5b2 Fzd9 Rpl27-ps3 Pam16l Tcf15 Wdr90 Thbs3 Plekhf1 Trmt1 Pxn Ppp1r13b Ca15 Cyp46a1 Pnkp Gm11225 Abhd16a Tyk2 Fuz Gramd1a Glp2r Mdk Trank1 Crebzf Klhl26

Gene list: Modifies Accessibility Landscape Oe GSE82014 1
Study: GSE82014
